Organism: Homo sapiens
Source: Enrichr library HDSigDB Human 2021
Set type: gene signatures collected for Huntington's disease research
Resource: https://www.hdinhd.org/

Genes (29):
TGFBI, SPP1, CXCR4, IL1RN, TLR8, RETNLB, TGFB1, CLEC7A, CD302, FGL2, CHIA, CD163, CXCL1, GAS7, MMP12, MARCO, LGALS3, CXCL3, ALOX15, MRC1, MSR1, IGF1, IL21R, F13A1, LTA4H,
CXCL2, ARG1, EGR2, CCL8

Gene list: Alternative Priming Pathway Genes Changed In Old Vs Young Microglia PMID24162652
Study: PMID:24162652
